Set: CDX2 KO MOUSE GSE12999 CREEDSID GENE 773
Species: Mus musculus
Database: Enrichr library TF Perturbations Followed by Expression
Study: GSE12999
Set type: genes differentially expressed after knockdown, knockout, mutation or overexpression of the named gene
Resource: http://www.ncbi.nlm.nih.gov/geo/

Up-regulated or higher (507):
Acot9, Acta1, Actb, Actg1, Actn1, Actn4, Actr3, ADSS, Ahcy, Ajuba, Akap12, Akr1a1, Aldoa, Amotl2, Anp32b, Anxa1, Anxa3, Anxa5, Ap2m1, Aprt, Arf1, Arf4, Arl4c, Arl6ip1, Arpc2,
Arpc3, Asah1, Asns, Atp5f1a, Atp5f1b, Atp5f1d, Atp5mc3, Atp5mf, Atp5mk, Atp5pb, Atp5pd, Atp5pf, Atp6v0c, Atp6v0e, Atp6v1f, Atxn10, B2m, Banf1, Basp1, Bex1, Bex3, Bex4, Bsg, Btf3, C1qbp,
Cacybp, Cald1, Calm1, Calm2, Calr, Capn2, Capns1, Capza1, Capza2, Capzb, Ccn2, Ccng1, Cct2, Cct4, Cct5, Cct6a, Cct7, Cd24a, Cd81, Cdc34, Cdc42, Cdh1, Cdk1, Cdk4, Cfdp1,
Cfl1, Cited2, Cks1b, Cks2, Cldn6, Cltc, Cnbp, Cnih1, Cnn2, Cnn3, Col18a1, Col1a1, Cox4i1, Cox5a, Cox5b, Cox6a1, Cox6b1, Cox6c, Cox7a2, Cox7a2l, Cox8a, Coxfa4, Cripto, Csde1, Cse1l,
Csrp2, Cstb, Ctbp2, Ctnnb1, Ctsd, Ctsl, Cul4b, Cyb5a, Cyc1, Ddb1, Ddit4, Ddx17, Ddx3x, Ddx5, Dek, Dhx15, Dnajc8, Dpy30, Dsp, Dstn, Dync1i2, Dynll1, Eef1a1, Eef1b2, Eef1g,
Eef2, Eif1, Eif2s2, Eif3a, Eif3d, Eif3e, Eif3f, Eif3g, Eif3i, Eif3k, Eif4a1, Eif4a2, Eif4g2, Eif4h, Eif5a, Elob, Erh, Ero1a, Errfi1, Eya4, F2r, F3, Fam25a, Fat1, Fau,
Fkbp1a, Fkbp3, Flna, Flot2, Fn1, Fnbp1l, Fnta, Fxyd6, Gabarap, Gapdh, Gars1, Gdi2, Gja1, Glrx3, Cycs, Gnai2, Gng5, Golga7, Gps1, Gpx1, Gpx4, Grb10, Gsn, H19, H2ax,
H2az1, H3f3b, Hax1, Hcfc1r1, Hdac1, Hint1, Hmgb1, Hmgn1, Hnrnpa0, Hnrnpa2b1, Hnrnpab, Hnrnpc, Hnrnpf, Hnrnph1, Hnrnpk, Hnrnpu, Hnrnpul1, Hsp90aa1, Hsp90ab1, Hsp90b1, Hspa5, Hspa8, Hspb1, Hspd1, Hspe1,
Ier3, Ifit3, Ifitm1, Ifitm2, Ifitm3, Igfbp2, Igfbp4, Impdh2, Itga6, Itm2a, Jpt2, Kpna2, Krt18, Krt8, Lamp1, Laptm4a, Lbr, Ldha, Lgals1, Magoh, Marcksl1, Matr3, Mcl1, Mdh2, Mdk,
Mdm2, Mfge8, Morf4l1, Morf4l2, Mrfap1, Mrpl24, Msh6, Msn, Mtm1, Myadm, Myl12a, Myl6, Naca, Nae1, Nanog, Nap1l1, Nckap1, Ndufa1, Ndufa13, Ndufa2, Ndufa7, Ndufb11, Ndufb6, Ndufs6, Ndufv2,
Nedd4, Nedd8, Nhp2, Nme1, Nme2, Nono, Npm1, NR1I4, Nucleolin, Nudcd2, Nutf2, Oaz1, Odc1, P4hb, Pabpc1, Pabpn1, Pacsin2, Paics, Paip2, Pcbp1, Pcbp2, Pcna, Pdcd5, Pebp1, Perp,
Pfdn1, Pfn1, Pgam1, Pgk1, Pgrmc1, Phgdh, Phlda1, Phlda3, Phldb2, Pkm, Plin2, Plp2, Pno1, Polr1d, Polr2g, Polr2l, Polr2m, Ppia, Ppib, Ppid, Ppp1ca, Ppp1cb, Ppp1cc, Ppp2ca, Ppp2r1a,
Prdx1, Prdx2, Prkci, Prmt1, Prpf8, Prtg, Psma2, Psma3, Psma4, Psma5, Psma6, Psmb4, Psmb5, Psmb6, Psmb7, Psmd12, Psmd14, Psmd6, Psme2, Ptges3, Ptma, Pmp22, Rab1a, Rack1, Ran,
Ranbp1, Rbbp4, Rbbp7, Rbms1, Rbmxl1, Rbp1, Rcn3, Rheb, Rhoc, Rnf128, Rnps1, Romo1, Rpl10, Rpl10a, Rpl11, Rpl12, Rpl13, Rpl13a, Rpl14, Rpl15, Rpl18, Rpl18a, Rpl19, Rpl21, Rpl22,
Rpl22l1, Rpl23, Rpl23a, Rpl24, Rpl26, Rpl27, Rpl27a, Rpl28, Rpl3, Rpl32, Rpl34, Rpl35, Rpl35a, Rpl36, Rpl36a, Rpl36al, Rpl37a, Rpl38, Rpl39, Rpl4, Rpl41, Rpl5, Rpl6, Rpl7, Rpl7a, Rpl8,
Rpl9, Rplp0, Rplp1, Rplp2, Rps10, Rps11, Rps12, Rps13, Rps14, Rps15, Rps15a, Rps17, Rps18, Rps2, Rps20, Rps21, Rps23, Rps24, Rps25, Rps26, Rps27, Rps27a, Rps27l, Rps28, Rps29,
Rps3, Rps5, Rps7, Rps8, Rps9, Rpsa, Rras2, S100a10, S100a11, S100a6, Sarnp, Scpep1, Sdhb, Sec61g, Sem1, Septin4, Serpine2, Serpinh1, Set, Sgk1, Spp1, Sinhcaf, Skp1, Slc25a3, Slc25a4,
Slc25a5, Slc2a1, Slc2a3, Slirp, Snrpb, Snrpd2, Snrpe, Snrpg, Snu13, Snx17, Sox2, Sparc, Spcs1, Spint2, Sptan1, Srp14, Srsf5, Ssr2, Ssr3, Stmn1, Sumo1, Sumo2, Swi5, Tagln, Tbca,
Tbrg1, Tceal8, Tceal9, Tcp1, Thbs1, Timm17a, Timm23, Tjp1, Tma7, Tmed9, Tmem165, Tmsb10, Tmsb4x, Tomm20, Tomm6, Tpi1, Tpm1, Tpm4, Tpt1, Trh, Trim28, Tsc22d1, Tspan3, Tuba1a, Tuba1b,
Tuba1c, Tubb2b, Tubb6, Txndc17, U2af1, Uba2, Ubc, Ube2c, Ube2e1, Uba52, Ubxn1, Uqcrb, Uqcrc2, Utp3, Vbp1, Vcl, Vcp, Vdac1, Vdac2, Vdac3, Vgf, Vim, Vps35, Wnk1, Ybx3,
Ywhab, Ywhae, Ywhah, Ywhaq, Ywhaz, Zfp42

Down-regulated or lower (4):
Ttr, Hkdc1, Gkn1, Gkn2
